# CPC006 RKO 6H-pf 750-80.0

Organism: Homo sapiens
Source: Enrichr library LINCS L1000 Chem Pert
Set type: genes differentially expressed after treatment with a drug or compound
Resource: https://clue.io/

Up-regulated or higher (133):
APOE, TEX10, QKI, TCF12, ITGB5, IL16, ACAA2, TCF20, HAVCR1, LAMC3, PKLR, GM2A, NAP1L1, HNRNPA3, RREB1, SPICE1, DEFB1, DCAF11, IL22RA1, ATP5F1D, A4GALT, IL17RC, PRX, IFNGR1, NFKBIB,
ACVR1B, TAX1BP1, BAD, ABCC5, DSP, YIPF1, COL4A3, NRF1, VEGFA, ADSL, APOOL, TGM2, EPS15, CYP1A2, IFNW1, MTMR1, KCNJ12, HTT, TICAM1, IER3IP1, NPRL3, CLCNKB, PEBP1, LOC100508797, NSUN6,
WFDC8, UBR7, BCAR3, DYNC1LI2, RPA1, NQO2, CDC42EP4, GJB3, DLD, CDC14A, POU4F2, PPP2R5D, FGA, PSMD10, NOX4, HTR5A, PATJ, SOX11, JAK3, REEP4, PYGL, NALF2, EDA2R, IDS, INF2,
NEUROD6, FGF14, COCH, BEX4, TGFB2, SERPINB13, KCNJ1, CAPRIN1, AQP7, DTNA, PDE4DIP, PPFIBP2, SHTN1, FNDC3A, NCAPD2, EHD2, TMEM109, JUN, NPEPL1, LSM14A, KDM5B, DTX2, CACNB2, CEP72, RAB11FIP2,
HUS1, SLC29A1, TRPM3, XK, RPL18, B9D2, NR4A3, PRDM16, CSNK2A1, LLPH, SIRT3, WASHC3, DHX38, ASAP2, NPY, L1CAM, POU3F2, PLSCR2, NRXN2, HUNK, LILRB3, PTK2B, TM4SF1, ATP2B1, HNRNPR,
ELK4, DLEC1, AKAP13, ITGA5, PPIA, CHMP4A, PPP1R14B, TBC1D1

Down-regulated or lower (80):
- GLP2R (glucagon like peptide 2 receptor)
- ATP2B2 (ATPase plasma membrane Ca2+ transporting 2)
- ATXN7L1 (ataxin 7 like 1)
- CLDN18 (claudin 18)
- BATF (basic leucine zipper ATF-like transcription factor)
- PVRIG (PVR related immunoglobulin domain containing)
- DNTTIP2 (deoxynucleotidyltransferase terminal interacting protein 2)
- CARTPT (CART prepropeptide)
- EGFR (epidermal growth factor receptor)
- STX1A (syntaxin 1A)
- JPT2 (Jupiter microtubule associated homolog 2)
- C6orf62 (chromosome 6 open reading frame 62)
- KDELR2 (KDEL endoplasmic reticulum protein retention receptor 2)
- CPNE1 (copine 1)
- EML3 (EMAP like 3)
- KDSR (3-ketodihydrosphingosine reductase)
- BRCA2 (BRCA2 DNA repair associated)
- PRKAR1B (protein kinase cAMP-dependent type I regulatory subunit beta)
- AMT (aminomethyltransferase)
- CEP83 (centrosomal protein 83)
- ARHGAP15 (Rho GTPase activating protein 15)
- BIN1 (bridging integrator 1)
- ETS2 (ETS proto-oncogene 2, transcription factor)
- BTC (betacellulin)
- HS3ST1 (heparan sulfate-glucosamine 3-sulfotransferase 1)
- CDKN1A (cyclin dependent kinase inhibitor 1A)
- ERBB2 (erb-b2 receptor tyrosine kinase 2)
- ANKRA2 (ankyrin repeat family A member 2)
- PPIG (peptidylprolyl isomerase G)
- GOLPH3L (golgi phosphoprotein 3 like)
- DNAH3 (dynein axonemal heavy chain 3)
- DHRS2 (dehydrogenase/reductase 2)
- MTHFD2 (methylenetetrahydrofolate dehydrogenase (NADP+ dependent) 2, methenyltetrahydrofolate cyclohydrolase)
- HNRNPH3 (heterogeneous nuclear ribonucleoprotein H3)
- FGFR2 (fibroblast growth factor receptor 2)
- ARPC2 (actin related protein 2/3 complex subunit 2)
- GSTA4 (glutathione S-transferase alpha 4)
- DDR1 (discoidin domain receptor tyrosine kinase 1)
- HOXA11 (homeobox A11)
- LINC01565 (long independently transcribed non-coding RNA 1565)
- FEZ2 (fasciculation and elongation protein zeta 2)
- ASH1L (ASH1 like histone lysine methyltransferase)
- AHNAK (AHNAK nucleoprotein)
- CDC40 (cell division cycle 40)
- CDKN2A (cyclin dependent kinase inhibitor 2A)
- HFE (homeostatic iron regulator)
- BIRC5 (baculoviral IAP repeat containing 5)
- HTRA1 (HtrA serine peptidase 1)
- CHRNG (cholinergic receptor nicotinic gamma subunit)
- ADRB2 (adrenoceptor beta 2)
- OXSM (3-oxoacyl-ACP synthase, mitochondrial)
- AMZ2 (archaelysin family metallopeptidase 2)
- CCND3 (cyclin D3)
- GGA1 (golgi associated, gamma adaptin ear containing, ARF binding protein 1)
- HDLBP (high density lipoprotein binding protein)
- DCAF16 (DDB1 and CUL4 associated factor 16)
- RGS1 (regulator of G protein signaling 1)
- PSMA7 (proteasome 20S subunit alpha 7)
- CENPC (centromere protein C)
- CTNNA1 (catenin alpha 1)
- CDK6 (cyclin dependent kinase 6)
- HEMK1 (HemK methyltransferase 1, mitochondrial release factors N(5)-glutamine)
- APOC4 (apolipoprotein C4)
- PSMC6 (proteasome 26S subunit, ATPase 6)
- COL8A1 (collagen type VIII alpha 1 chain)
- CIB2 (calcium and integrin binding family member 2)
- CD84 (CD84 molecule)
- ESRRA (estrogen related receptor alpha)
- CD320 (CD320 molecule)
- HSD17B12 (hydroxysteroid 17-beta dehydrogenase 12)
- GNAS (GNAS complex locus)
- ADCY2 (adenylate cyclase 2)
- ASGR2 (asialoglycoprotein receptor 2)
- AAK1 (AP2 associated kinase 1)
- BCL2 (BCL2 apoptosis regulator)
- CDC14B (cell division cycle 14B)
- DSG2 (desmoglein 2)
- ARHGAP25 (Rho GTPase activating protein 25)
- HLA-DRB6 (major histocompatibility complex, class II, DR beta 6 (pseudogene))
- DENR (density regulated re-initiation and release factor)
